CPC016 SKB 24H-ag 555-10.0
Homo sapiens, Enrichr library LINCS L1000 Chem Pert

Set type: genes differentially expressed after treatment with a drug or compound
Resource: https://clue.io/

Up-regulated or higher (43):
- CREB1 (cAMP responsive element binding protein 1)
- C5 (complement C5)
- IL15 (interleukin 15)
- CBLL1 (Cbl proto-oncogene like 1)
- ARID5B (AT-rich interaction domain 5B)
- ITGA8 (integrin subunit alpha 8)
- C2CD2L (C2CD2 like)
- COL1A1 (collagen type I alpha 1 chain)
- EIF4EBP1 (eukaryotic translation initiation factor 4E binding protein 1)
- CCKAR (cholecystokinin A receptor)
- CENPM (centromere protein M)
- INPP5D (inositol polyphosphate-5-phosphatase D)
- MPC2 (mitochondrial pyruvate carrier 2)
- CD80 (CD80 molecule)
- CPA4 (carboxypeptidase A4)
- C1orf56 (chromosome 1 open reading frame 56)
- CDK13 (cyclin dependent kinase 13)
- ANXA11 (annexin A11)
- MISP (mitotic spindle positioning)
- EPN2 (epsin 2)
- BMP7 (bone morphogenetic protein 7)
- CDK19 (cyclin dependent kinase 19)
- PTK2B (protein tyrosine kinase 2 beta)
- FAM149B1 (family with sequence similarity 149 member B1)
- GABRR2 (gamma-aminobutyric acid type A receptor subunit rho2)
- CHEK1 (checkpoint kinase 1)
- GLUL (glutamate-ammonia ligase)
- CREBL2 (cAMP responsive element binding protein like 2)
- FBXL6 (F-box and leucine rich repeat protein 6)
- SYNGR3 (synaptogyrin 3)
- GGT1 (gamma-glutamyltransferase 1)
- KPNA6 (karyopherin subunit alpha 6)
- ZNF287 (zinc finger protein 287)
- ASGR1 (asialoglycoprotein receptor 1)
- DPT (dermatopontin)
- CRBN (cereblon)
- GCAT (glycine C-acetyltransferase)
- FSCN1 (fascin actin-bundling protein 1)
- ESR1 (estrogen receptor 1)
- ALMS1 (ALMS1 centrosome and basal body associated protein)
- BCLAF1 (BCL2 associated transcription factor 1)
- ADD3 (adducin 3)
- ALDOB (aldolase, fructose-bisphosphate B)

Down-regulated or lower (38):
EDRF1 NPHS2 CAP2 TCF20 SLC26A1 NPHS1 BCLAF1 KLHL20 GCG NPAS2 TMT1A ATOX1 BEND5 ATG4A PCLAF CSGALNACT2 PRKCD LAMB4 ITPR1 PTPRC PRPF40A IL22RA1 CREB3L1 NTRK2 GMFB
DRD1 CCL8 CTBP2 FOSL1 ABI2 AKT1 ASMT C2CD2 CHRNA4 PIGB TAF6 TESK1 IFT122
